# SARS-CoV_48Hour_20090954_GSE17400

Organism: Homo sapiens
Source: Harmonizome dataset GEO Signatures of Differentially Expressed Genes for Viral Infections
Set type: virus perturbation
Association: gene-virus associations by differential expression of gene following viral infection
Measurement: gene expression by microarray

Increased expression (299):
IL1A, KATNBL1, MB21D2, TRIM14, SCN2A, PITPNM2, BATF2, HERC6, TNFRSF9, PARP8, GPRASP3, TREML3P, BIRC3, DUSP1, TAS2R7, IFIT3, IRF1, COL7A1, PLEKHA4, SFXN5, CD99P1, USP28, STAT2, KLHDC7B, SRD5A2,
TESPA1, CD274, FRS2, TRIM21, SEMA6D, GALNT13, NTM, THBS1, LINC00458, ADAMTS18, MEG3, SAMD9L, LYPD6, TDRD7, MAP3K19, IL38, NACC1, NR4A1, NRIP3, TEX26, CGA, CXCL11, GIMAP1, B3GAT2, RTP4,
CASP10, PER1, TIFA, MARS2, CD83, FMO4, DLX2, C4orf33, LOC152225, MS4A14, RNF213, EFR3B, FZD9, RAB6B, ENPP1, ZNF620, TLR3, NAPSB, PLG, PROX2, PDE6G, ANKRD49, APOL6, AKAP12, RPGRIP1,
CRYBB2P1, MAGEA6, IFIH1, NCR2, IL6, ITPRID1, MT1H, RND3, CAMKK1, POU2F2, LOC391020, HSH2D, LRRC38, TTLL3, AKAP8L, RARB, TRIM3, ADGRB1, ADPRH, MMP19, UTS2, TRIM5, COL12A1, IFIT2, ZNF81,
HLA-F, DEFB127, SOCS1, ACRV1, PPP4R1L, B3GNT7, SAMHD1, EDN1, MED26, HDAC6, KIRREL1, IGF2BP2-AS1, KLRK1, PDIA2, BCL2L11, FAM222A, DACH1, DKK3, LGALS9, TAP1, CD38, ATP1B4, QKI, ZBP1, ETV7,
RANBP6, PRDM2, AP4E1, GIMAP6, PHTF1, SAMD9, SIRT5, PRSS50, BRD9, LRRC10B, CFAP92, ZNF334, HEXD, KCNK15, LOC100505902, DHX58, LOC285422, MX2, ACHE, ZNF140, ZNF20, NRXN3, PLK4, HLA-G, TMEM71,
TRIO, NID1, UNC5C, GAP43, RABGAP1L, TENT5A, VWA8-AS1, RBBP6, NKG7, TRIM32, CYP2J2, KLF12, COL19A1, POLR3B, PARP9, ARHGAP22, KLHL25, TBXA2R, TMEM132B, CD163L1, GPR19, IFITM2, IL11, HELZ2, COL4A2,
DIPK1C, PRR16, CSH1, GOLM2, N4BP1, ABL2, HBM, KLHL18, OR2K2, CNOT9, HSD17B7P2, LOC728175, USP42, PHF11, CXCR6, COL1A1, SLC30A10, APOD, PDE5A, UBE2NL, GPR150, IGLJ3, TRIM34, SPSB1, SBNO2,
MGAT4C, MIER2, NFKB2, DCN, NEDD9, MYCBP2, TMEM132D-AS1, RSAD2, CCDC85A, KLHL11, AK5, GBP5, BEND4, B2M, CAVIN2, PDE1C, TMEM161A, FAM110B, LOC100996671, DTNB, LINC00582, EGR3, MEIS1, IFITM3, SMURF1,
LOC100507443, PCSK7, ITIH4, PUM3, HERC5, RIGI, BTG2, PKLR, IFNB1, C10orf62, MATK, LOC283475, LUM, SNX19, HELB, SNHG14, MTMR11, DUOXA2, MIER1, SEMA4F, RBBP9, LOC100505718, SLC25A27, HYAL6P, ID3,
AKAP14, TMEM201, MASP2, PPIH, ERAP2, LOC284930, AHI1, USP6, ITGAM, ADAMTS3, NPR2, LRRC8C, MYD88, LY6E, ISG20, NEXMIF, RNASE1, COX7B2, TMEM41A, NPTX1, PLSCR3, PARP14, MYOZ3, PHLDB2, IL34,
LINC00189, PTCSC1, SHFL, APOC4, HNRNPD, RUSC1, TRIM22, CFAP53, H2AC17, ZNF676, SOD2, CXorf51A, LOC100506122, NACAD, TRIM47, TICAM1, EVC2, PIH1D2, KCNS3, SMCHD1, NKX3-1, LOC284912, SESN3, POLR3K

Decreased expression (301):
RPL19, MGLL, ANXA13, SNF8, PPOX, CBL, LOC642852, GTF2IRD1, VIL1, CEP68, EIF4EBP2, NT5C2, TMEM37, TTC39A, LTBP1, CCDC90B, RER1, DCUN1D1, MAOB, KCNK7, MTMR14, TCN2, TM4SF4, IBA57, CREB3L2,
TACC2, APOBEC1, FBP2, ATP5MF, ZBTB3, IGFBP1, THRA, CRLF2, LRRC40, KCTD2, GSDME, TRIQK, TFDP2, COPS9, HK1, CXXC1, NUMBL, ACTN4, SPCS2, RNF187, SRXN1, TTC9C, KCTD18, ENTREP3, FAM167B,
ROBO1, MMS19, TXNDC8, RPL35A, BOD1L1, FLYWCH1, ATXN3, NUFIP2, GRM5, ITGB5, WDTC1, PACS2, RAD23B, PNCK, NHSL1, CYP2R1, IGFN1, CCDC51, ALDH3B1, HENMT1, NOP14-AS1, SNRPE, TMEM61, SLC39A10, FUT8-AS1,
USP40, PTPN4, ZNF544, ATP5MC3, CD276, STT3A, WIPF2, DOP1A, WDR41, IFT88, SOX12, NPHP1, ZNF32, CYREN, TMA7, TEX9, DTNBP1, CA12, LRRC43, ULK1, COPB1, DYNLT2B, HAAO, RANBP17, CDC14A,
RIMKLA, SEC24D, MLLT3, OR3A1, MED22, WIPI2, LOC100129516, PDLIM4, RTF1, DUSP7, SLC22A5, MACROD2, PPP1R9A, BRD3, TBC1D9B, GALK1, LRRC8A, PTK2B, CD99L2, ATXN1, LCP1, LOC283728, ING4, SSPN, ISCA2,
CAMK2G, BIVM, C9orf85, ZSCAN18, FMNL2, GFOD2, PLXND1, VAPA, MAPRE2, GSN, NICN1, RASAL1, LTB4R2, NIT1, FTL, XYLT2, RACK1, APP, BACE1, MRPS5, TRIOBP, GDF15, ARMC9, PAQR8, PAQR5,
CTSW, GYG2, NDEL1, NSD2, DOCK7, MIR3936HG, BRD8, ORMDL3, USP46, KCNK1, BRI3, TBC1D16, IL20RA, SNX27, CRACD, GGA3, PGM3, OSBP2, PRKX, LAMA4, CCHCR1, TTC12, PPP2R3C, STAB1, NDUFB6,
SEMA6A, ANPEP, SETD7, NAT8B, CDK19, RAB17, IL27RA, NMNAT2, ENY2, TRIM66, SARS1, PRPF31, PNPLA4, XKR8, FLJ31715, RPL14, KIF3A, ORMDL1, TBX2, REXO2, RALGAPA2, ZNF652, ODF2, CAPN2, CERK,
NAA80, DTD1, LRPAP1, GPD1L, CCDC47, FOXA2, GET4, ACVR2B, POLDIP2, SH2D6, PSMD9, ULK4, DDB1, RAP1GAP, ZNF25, DBT, MAP2K3, INSR, APBB3, FAM117B, PDXDC1, SULT1A2, ZNF678, PGPEP1, FYCO1,
GRK6, KLC4, MSRB3, CLDN16, SERINC3, CEP41, POU5F1B, CUL5, EGLN3, NFE2L2, TIRAP, ABHD13, SLC22A23, NT5DC4, ARIH2, SLC35E3, CALML5, EPHA7, CDX4, HSD11B2, ADSS2, VAT1, TRIP6, WASHC2C, PFN1,
TBC1D10B, BBS9, NPRL3, DIP2A, ATP13A1, ZNF185, PNKD, PTPRK, TBCD, ZNF462, ZNF233, MORN2, PABPN1, RHCG, ITLN1, NLRP9, THRAP3, PLEKHA8, TPST1, UIMC1, TSPYL1, ATP8B3, BBX, APOM, LDAF1,
AHNAK, OSBPL1A, PRSS54, SLC25A26, STRBP, PLCB1, NEK4, MED17, CFAP298, GTF2A1, ATP6V1D, DACT3, TTC36, CYP24A1, SBNO1, FARP1, MTA3, WDR72, TMEM222, LIMS1, AMPD2, NCOA1, CTPS2, ING5, TXNDC5,
ZCCHC2

Study: GSE17400
Link: http://www.ncbi.nlm.nih.gov/geo/query/acc.cgi?acc=GSE17400
